Organism: Homo sapiens
Source: Harmonizome dataset LINCS L1000 CMAP Signatures of Differentially Expressed Genes for Small Molecules
Set type: small molecule perturbation
Association: gene-small molecule associations by differential expression of gene following small molecule perturbation
Measurement: gene expression by L1000 assay

Increased expression (188):
JUN, CYP4B1, UCP2, AOPEP, ADIRF, MYLK, MUC1, SERINC5, FKBP1B, TP63, SCGB2A1, CCN3, MAN1A1, LPAR6, IDH1, MECOM, C1S, TM7SF2, LMOD1, CRABP2, IRF9, H2BC5, TNFSF10, NUPR1, HLA-DQA1,
FGFR2, GSDMB, SULF1, TMEM35A, NEU1, SH3BGRL, SCNN1A, DDR1, PDGFD, SOD2, PIK3R1, ASS1, MDK, DKK3, GSTA4, PTN, IFI6, TPP1, WFDC1, PIP5K1B, MN1, OSR2, LIMK2, AQP1, NMU,
RETREG1, TFAP2A, MEF2C, ST6GALNAC2, ATP1A2, SLC6A8, GSTA1, GSN, C3, AHNAK2, F11R, OLFM4, HLA-DRB1, ATF3, GBP2, DECR1, RASSF2, NFIL3, PDCD4, CAPN1, QPRT, SLC35E3, SCD, EFNA1, MAGED2,
EFS, YPEL5, ACKR3, C1RL, C1R, ITM2B, HMGCR, SCGB1D2, PYCARD, PIR, NEFH, PPIC, SPATA20, TOX3, ID2, VTCN1, BTG2, COL11A1, SERPINF1, DHRS3, PGAP3, CFLAR, SMARCD3, HLA-DPA1, GPNMB,
DNAJB2, PRUNE2, CCPG1, NFKBIA, COL9A2, BEX4, FOSL2, POLD4, PTGS1, PRAME, MXRA5, LAMP2, DCN, BBS1, CD74, ORAI3, FXYD3, RARRES2, HLA-E, CFD, GPM6B, GJA1, SOX2, PRKAR2B, ATP1B1,
TUBB2B, TSPAN31, FEZ1, IFITM1, SPINT1, RGCC, DDX17, ERBB4, ROGDI, PEG3, PROM1, MAF, JUP, OPLAH, WFDC2, TP53I3, BST2, CTSA, 1060P11.3, SULT1A1, CFB, HCFC1R1, SPTSSA, MTSS1, H2AC6,
TMT1A, MTMR11, H1-2, NDUFB5, CES2, MVP, VAV3, ISYNA1, GPRC5B, HILPDA, TRIM22, HOOK2, TRIM2, SSPN, RBP1, GMPR, BCAM, FTH1, PBXIP1, HLA-DRA, MATN2, CRYAB, SPON2, EPHX1, PLAAT4,
CLCA4, RGS1, FGFR3, SCRG1, CEP70, TPPP3, OPTN, IGFBP5, ANXA4, SYNPO, DGLUCY, CPB1, RABGAP1L

Decreased expression (168):
TACC3 CXCL1 MALL MAD2L1 RAD51C TMPO SRSF7 CDC45 GUCY1A1 SMC4 CST1 AMD1 ANXA3 STX1A SLC43A3 KIF15 BRCA1 ETV5 APOBEC3B SHCBP1 KIF11 CCNA2 FEN1 MLLT11 ODC1
SRSF3 PCLAF FABP5 GINS2 GAL ETV4 FANCI MCM10 LRRFIP1 ETV1 TM4SF1 NCAPG2 CENPA ENC1 NEIL3 CD24 DKK1 TPX2 CSE1L DUSP4 STK17A CENPU H2AZ1 PHLDA2 BIRC5
MCM7 DTL CEMIP2 TGFBR2 SRSF2 RRS1 CIT NETO2 PMAIP1 HMGB2 LMNB2 RFWD3 MYO10 TRA2B PBK ITGB5 RAD51 BUB1 CEP55 YKT6 TTK TYMS CDCA4 MCM3 MYBL1
MELK SPTAN1 EPHA2 NFIB HJURP ASPM GDF15 DBF4 ASF1B RRM2 SRM RFC3 LIG1 MCM5 PDLIM5 PNP AURKB ECT2 CDC25A TOP2A RFC2 CHORDC1 CDC20 PHLDA1 KIF23
PFKP LIF SPRY2 EIF4E UBE2S CENPE GTSE1 ANP32E SLC20A1 MTHFD2 TLR4 CDCA3 CENPN ATAD2 YRDC EZH2 SPATS2L CDK1 FCN1 VRK1 DCBLD2 TRIP13 PRC1 ZWINT PAICS
SPC25 ENO1 RACGAP1 SFN KIF14 NCAPG KRT18 NET1 CKS2 FOSL1 SFRP1 DUSP6 GTPBP4 IER3 DLGAP5 SPRY4 COL4A2 EIF4EBP1 TNFRSF12A HMGA2 HMGA1 UPP1 CCND1 UAP1 BOP1
HES1 MKI67 CSGALNACT1 IGFBP3 MCM4 CKS1B IGF2BP3 EFHD2 HSPA8 POLR1G GSPT1 UBE2C CDC6 EXO1 MYBL2 TCL1A AURKA GPRC5A

Gene list: BRD-K37687095_AZD-8330_A375_24_h_10_um
